AE9aMeis2 Bone marrow GSE81329
Mus musculus, Enrichr library RNA-Seq Disease Gene and Drug Signatures from GEO

Study: GSE81329
Set type: genes differentially expressed between conditions of a GEO RNA-seq study
Resource: http://www.ncbi.nlm.nih.gov/geo/

Up-regulated or higher (499):
Abca7, Abcd2, Acsl1, Actb, Actg1, Actr2, Actr3, Adam8, Adar, Add3, Adgre5, Ahnak, Akna, Alas1, Aldh2, Aldoa, Alox5, Alox5ap, Ankrd28, Ano6, Anxa1, Anxa2, Anxa5, Anxa6, Apobr,
App, Arf1, Arfgef1, Arhgap26, Arhgap30, Arhgap45, Arhgdia, Arhgdib, Arhgef6, Arpc1b, Arpc2, Asap1, Asns, Ass1, Atf4, Atp1a3, Atp2a3, Atp2b4, Atp6v1a, Atp6v1b2, Atp8b4, Azin1, B2m, B4galnt1, BC005537,
Bin2, Btg1, Btg2, C3, Calm1, Calr, Camp, Canx, Cap1, Cbl, Ccdc88c, Ccl9, Ccnd3, Ccr2, Cd177, Cd24a, Cd44, Cd52, Cd53, Cd84, Cd93, Cdc42, Ceacam1, Cebpa, Cers6,
Cfl1, Chdh, Chi3l1, Chil3, Ckap4, Clec12a, Clec4a2, Clec7a, Cma1, Cmtm7, Cntrl, Copz1, Coro1a, Coro2a, Cpne2, Csf2rb, Csf2rb2, Csf3r, Csgalnact2, Cst3, Ctsb, Ctsc, Ctsd, Ctsg, Ctsh,
Ctss, Cxcr4, Cyba, Cybb, Cyfip2, Cyp11a1, Cyrib, Cyth4, Tmem131l, Dap, Dazap2, Ddc, Ddost, Diaph1, Dna2, Dnajc13, Dock10, Dock2, Dock8, Dok3, Dusp1, E2f2, Edem1, Egln3, Egr1,
Eif1, Elane, Emb, Emilin2, Eno1, Ep300, Ern1, Esyt1, Evi2b, Ezr, F10, F13a1, Fam107b, Far2, Fcer1a, Fcer1g, Fcgr2b, Fes, Fkbp5, Flna, Flot2, Flt3, Fmnl1, Fn1, Fnbp1,
Fos, Fosb, Foxred2, Fpr2, Ftl1, Furin, Fxyd5, G6pdx, Gapdh, Gda, Glg1, Glipr1, Gltp, Glud1, Glul, GM10719, GM10721, GM10800, GM10801, Gm13394, Gm15459, Gm2a, Gvin2, Gm7336, Gvin4,
Gmip, Gnai2, Gpnmb, Gpr141, Gpx1, Gria3, Grina, Grip2, Grk2, Grn, Gsn, Gsr, Gstm1, H1f0, H1f2, H2-D1, H2-K1, H2az1, H3f3b, Hbb-bs, Hbb-bt, Helz2, Hipk1, Hipk3, Hk3,
Hp, Hsp90b1, Hspa5, Hspa8, Ly6a2, Idh1, Ier2, Ifi204, Ifi27l2a, Ifi30, Ifitm1, Ifitm2, Ifitm3, Ifitm6, Ifngr1, Igha, Igsf6, Ikbkb, Il17ra, Il1r2, Il6ra, Il9r, Iqgap2, Irag1, Irf5,
Irf7, Irf8, Irf9, Itgam, Itgb2, Itgb7, Itm2b, Jaml, Jun, Junb, Kctd12, Kctd20, Kdm7a, Kif21b, Klf13, Klf2, Klf4, Klf6, Lama5, Lamp1, Lamp2, Laptm5, Lasp1, Lat2, Lbr,
Lcn2, Lcp1, Lgals1, Lgals3, Lgals3bp, Lilrb4b, Lilrb4a, Lrp1, Lsp1, Lta4h, Ltf, Ly6c1, Ly6c2, Ly6e, Lyst, Lyz2, Macroh2a1, Man2b1, Map3k5, Mapk14, Mapkapk2, Mapkapk3, Mcl1, Mefv, Meis2,
Mgst1, Mindy1, Mki67, Mmp8, Mmp9, Mpeg1, Mpo, Mroh1, Ms4a3, Ms4a4c, Ms4a6c, Ms4a8a, Msn, Msrb1, Mtmr3, Mtus1, Mx1, Mxd1, Myh9, Myl12b, Myo1f, Myo5a, Naaa, Nadk, Napsa,
Nbeal2, Ncf1, Ncf2, Ncf4, Nckap1l, Ncoa4, Nfam1, Nfe2, Ngp, Nhsl2, Nin, Notch1, Npc2, Nrip3, Nup210, Oas1a, Oas2, Oas3, Oasl2, Ogfrl1, Olfm4, Osbpl3, Ostf1, Oxr1, P4hb,
Padi4, Parp14, Parvg, Pcyt1a, Pdia3, Pgam1, Pgd, Pgk1, Phka2, Gpi1, Pik3cd, Pim1, Pirb, Pitpna, Pkm, Plac8, Plbd1, Plcg2, Pld4, Plec, Plp2, Pnp, Ppp1r15a, Prdx5, Prdx6,
Prex1, Prkcd, Prkd3, Prnp, Prr13, Prtn3, Psap, Psd4, Ptp4a1, Ptpn6, Ptprc, Ptprj, Pygl, Ifi209, Rab27a, Rab44, Rab7, Rac2, Rad21, Rap1b, Rasa3, Rassf4, Rbm3, Rbms1, Rcsd1,
Rgs1, Rgs2, Rhob, Rin3, Rnf213, Rpl10, Rpl10-ps3, Rpl11, Rpl14, Rpl18, Rpl18a, Rpl27-ps3, Rpl30, Rpl36al, Rpl37, Rpl4, Rpl7a, Rpl8, Rpn2, Rps12, Rps3, Rps6, Rps6ka1, Rps8, Rps9,
Rpsa, Rrbp1, Rrm2, S100a11, S100a4, S100a6, S100a8, S100a9, Samhd1, Sat1, Scd2, Sec61a1, Sell, Selplg, Sema4a, Sema4d, Serp1, Serpina3g, Sft2d2, Shisa5, Sla, Slc36a1, Slc6a6, Slfn2, Slfn4,
Slfn5, Slk, Slpi, Smpdl3a, Soat1, Sorl1, Sort1, Sp100, Sp110, Spi1, Srrm2, Ssr1, St8sia4, Stat1, Stat2, Stk4, Stom, Sun2, Surf4, Tagln2, Taldo1, Tapbp, Tax1bp1, Tcirg1, Tgfbi,
Thbs1, Tifab, Tkt, Tln1, Tmbim6, Tmsb10, Tmsb4x, Tmx4, Tnfaip3, Tnfrsf1b, Tor1aip1, Tph1, Tpt1, Trafd1, Treml2, Trim30a, Trio, Trp53inp1, Trpm2, Tsc22d3, Tspo, Tspoap1, Ttc7, Tuba4a, Txndc5,
Tyrobp, Ubb, Ubc, Uggt1, Ugt1a7c, Unc93b1, Usp25, Vasp, Vcan, Vim, Vsir, Wasf2, Wdfy4, Wdr26, Xbp1, Xdh, Ywhaz, Zeb2, Zfp36, Zfp36l1, Zfp36l2, Zmiz1, Znfx1, Zyx

Down-regulated or lower (496):
Gm43540, Bcl11a, Rplp1, Samd14, Spire1, Optn, Abcb4, Gfpt1, Adgrl1, Txnip, Vps13c, Heg1, Hnrnpl, Lars2, Gm21244, Hnrnph1, Glo1, C1qb, Tespa1, Hjurp, Gm43960, mt-Co3, Atp1b3, Gm42857, Slc41a3,
Cd55, Nfat5, Ybx3, Rcor1, Samsn1, Arhgef25, Gapvd1, Rpl13a, Itga4, Kcnn4, Ociad2, Gm21092, AC132444, Ddb1, Ctnnd1, Dock9, Gm9794, Chst11, Ankrd17, Tcp1, Cd59a, Prxl2a, Adam10, Tbc1d24, Cd200r3,
Rpsa-ps10, Rnf145, Chd2, Gypc, Metap2, GM15662, Aff4, Rps27a-ps3, Rpl39-ps1, Ilf3, Retnlg, Gm42927, Sox4, GM10722, Gm44715, Atad5, Cbx3, Galnt1, Pabpc4, Cnot6, Spic, Akap9, Abcg2, Mkln1, Gm42669,
Cep85, Cct4, Kel, Xpo7, Nap1l4, Ms4a2, Cyth3, Grm6, Nsd1, Hba-a2, Slc38a6, Slc38a9, Gnb4, Slc3a2, Fam3c, Sox6, Tmem131, Dhx15, Slc29a1, Cct2, Trnp1, Dapp1, Slc7a8, Kdm5b, Tardbp,
Syncrip, Gm37601, Gm15772, Hk1, C1qtnf12, Nfya, mt-Co1, Bex4, Zfp950, Amd1, Dut, Cnot6l, Cul4a, Fubp1, Tgfbr2, Rpl23a, Tpsab1, Rack1, Gm4332, Frmd4a, Hdc, Slc45a3, Stmn1, Atp5if1, Ccdc186,
Rsrp1, Il1rl1, Clstn1, Cd164, Hmgb1, Rplp0, Tut4, Wdr31, Hadh, Slc22a3, Tjp1, Rpl14-ps1, Tut7, Srsf1, Tubb5, Hnrnpu, Egfl7, Adcy6, Blm, Xpr1, Stx2, Osbpl8, Ncoa1, Enpp4, Pnn,
Eef2, Rpl31-ps8, Picalm, Miga1, Ppp1cc, Ces2g, Ptbp3, Gm10163, Rpl10-ps1, Ighg2c, Tia1, Tom1l1, Cpt1a, Gm15501, Cd200r4, Lrrc8c, mt-Co2, Gm8203, Gm28661, mt-Nd6, Ewsr1, Igkc, F2r, Oat, Stk25,
Rps12l1, Myo1d, Ubb-ps, Bltp3a, Lpcat3, GM11168, Kidins220, Ldha, Clcn3, Ldb1, Ca2, Slc18a2, Pmp22, Lmo4, Mat2a, Chd3, Runx1t1, Serpinb1a, Itgax, Asph, Luc7l3, Rap1a, Ucp2, Casp3, Hnrnpa0,
Rps7-ps3, Ybx1, Ogt, Top2b, Trim28, Gm8113, Paics, Ahctf1, Cmtr1, Fcgr4, Eif4g2, Shank3, Sh3bgrl, Nrip1, Gm10275, GM10025, Siglece, Bicral, Cct3, Rrm1, Rbbp7, Mff, mt-Nd5, Nucleolin, Crlf3,
N4bp2, Ttyh3, Gm45038, Inpp4b, Rab3gap1, Slmap, Rpl15-ps3, Tenm4, Gm17131, Podxl, Fus, Srsf10, Stat5a, Gm45105, Gm17132, Gmfb, mt-Nd4l, Brca2, mt-Cytb, Gm29216, GM10717, Atp1a1, Prdx2, Nxpe3, Vamp5,
Cpox, Caprin1, Top2a, Rbm39, Gm37515, Srek1, Parp1, Wdfy3, Tmem9, Bltp1, Lgmn, Me3, mt-Nd4, Sapcd1, Ighg3, Gm15427, Rpl41, Gstm5, Pkhd1l1, Gata1, Kcnj5, Srsf6, Pign, Enpp5, Xpo1,
Itgb1, Ivns1abp, Rbbp4, Nopchap1, Ca1, Hectd4, Tent5a, Thrap3, Adgrg1, Usp24, Gm12918, Sccpdh, Pebp1, Ndst2, Cd74, Tuba1a, Matr3, Col5a1, Ankrd13a, Rps24, Mrc1, Ncs1, Hdgf, Rps6-ps4, Tal1,
Tmem123, Mtcl2, Nedd4, Gm38356, Luc7l2, Rps16-ps2, GM21962, Gm10288, Retnla, Gm14303, mt-Atp6, Edem3, Gata2, Esyt2, Prl8a1, Gm37102, Pla2g7, Chst15, Bzw2, Pbx1, Gnaq, Chd9, Cracd, Srpk1, Arhgef12,
Amph, Mns1, Wapl, Arrb1, Cnbp, Tbc1d9b, Sbno1, Nono, Ddx42, Eif4a-ps4, Piezo1, Hnrnpk, Eef1a1, Calm2, mt-Atp8, Add1, Rpl36a-ps2, Sipa1l1, Ddx5, Rabgap1l, Srsf3, Ttc3, Klf11, Npm1, Otud4,
Krit1, Tulp4, Kdm6a, Rhag, Gm10780, Zfp488, Anp32e, Rptor, Rfx7, Hectd1, Ugcg, Disc1, Gm4366, Or51ab3, Rps15a, Ttc14, Prkacb, Adcy7, Ddx39b, Anp32a, Aplp2, Huwe1, mt-Nd1, Dcaf8, Aqp1,
Csnk1a1, Runx1, Cnbd2, Psd3, Ube2i, Atp6-ps, Dennd4a, Plin2, Pitpnc1, Tmem64, Vars1, Sf3b1, Tmem72, Ermap, Plgrkt, Gnas, Gm13722, Spn, Seh1l, Fth1, Cd81, Hnrnpa2b1, Rcc2, mt-Nd2, Zfp207,
Hsp90aa1, Slc25a37, Ighm, Gm28438, Celf1, Grb2, Atp13a3, Slc4a1, Sgk3, Ptpn7, Fam168a, Serinc3, Kars1, Wnk1, Socs2, Serbp1, H2-Aa, Prkab1, Bmpr2, Nsf, Atl3, Lcp2, Recql, Kit, Rbm25,
Gm7536, Iffo1, Trip12, Hexd, Tuba1b, GM11518, Rnasel, Mast4, Msh5, Hnrnpa1, Arap3, Hnrnpr, Fyn, Gramd4, Decr1, Clic1, Hnrnpab, Bri3bp, Acsl5, Birc6, Trak2, Bclaf1, Ccnd2, Ints6l, Cpa3,
Cpd, Gm15500, Rps4x, Fgfr1, Ndrg3, Parm1, Chrnb4, Nisch, Smad5, Ank1, mt-Nd3, Ets1, Sptb, Msi2, Hmox1, Tmcc2, Tram2, Mcpt1, Noct, Sfpq, Hsp90ab1, Prdm11, Csde1, Hnrnpdl, GM21897,
Gm42785, Ikzf2, Spred1, Abcb10, Acad9, Acss1, Hmgb3, Apobec3, Acp5, Clca3a1, Fnbp1l, Aqp9, Mmp14, Dtx3, Cttn, Ptpn13, 6820431F20Rik, Ppp2r5a, Slc14a1, Srsf11, Sod1
